GSE130715 1 V 0 BUDESONIDE HUMAN
Homo sapiens, Enrichr library RummaGEO DrugPerturbations 2025

Study: GSE130715
Set type: genes differentially expressed after treatment with a drug or compound
Resource: https://rummageo.com/

Up-regulated or higher (439):
PMEPA1 PDCD6IP ARHGAP42 RB1CC1 ALS2 CLDN12 URGCP-MRPS24 KIF3A TRIM25 CYLD TRIO VPS26A SLC2A3 SYNJ2 FAM107B MYEF2 GGPS1 GNA13 CTXN1 PTPRR CDK6 SLC5A3 CLIP4 SH2D5 EXOC6
RIN2 EVI2A ANKRD12 YAP1 ZDHHC20 TSC22D2 HMGA2 METTL16 CHIC1 EIF5 NPEPPS FLNB NDRG1 GCFC2 CDK12 ZBTB40 IRF2BP2 ARHGAP17 WWTR1 ANXA1 YES1 SNX30 MAP2K7 MTMR6 RNASE12
ELF4 DDX60 GXYLT1 SLC16A1 YWHAE SNRK CTNNA1 TAX1BP1 DNAAF5 INHBE CTNNB1 FAM53B FZD7 DPYSL3 RBPJ FCGR2B ATP6V1C1 STPG1 FIP1L1 KLHL28 BAHCC1 HEATR5A CEP170 RNF38 ENOX2
JADE3 SASS6 BBC3 ZNF844 SFXN1 RAP2C UBE2E3 RASSF3 PLCB1 ZXDB SGPP1 KPNA4 YWHAH PAK4 SLC40A1 LIN54 KHNYN BRIP1 FUBP3 C1QTNF2 PLEKHB2 STX6 FNIP2 SEPTIN10 ABI1
DACT1 INA CDK5RAP2 TENT5C GOLGA4 PPP1R9B MYO6 WARS1 ZNF217 ITPRID2 RUNX1 FST RTL6 KIF13A DENND4A LIMS1 FOXF2 HSPH1 PHF11 SSX2IP PAPOLA MYO5A CARNMT1 RNF11 LMNA
RABGEF1 GPR143 TACC2 ZMIZ1 UBQLN2 PCED1B VPS54 RALA PNMA6A SDCBP HINT3 PAFAH1B2 ZNF143 NAP1L4 RNF141 MAFG KDM1B HSP90AA1 SOCS5 POLR3G NOTUM SSPN EID1 IFRD1 SYNGAP1
RGMB KLHL24 USP24 INTS8 ZBTB2 ZCCHC3 ARHGAP19 HIC1 GPSM3 PPP1R15A MEMO1 SPRYD3 TLK1 CHD4 NAV3 EFR3A PGM3 PURA BICD1 IFFO2 AKIRIN2 BMAL2 SHB SNX9 SMAD5
NR3C1 PDZD4 STK17A OSTM1 MTO1 DOCK10 DDIT3 UPP1 MYLIP UBE2D1 DYRK2 BRPF3 CBFB FGF5 NR1D1 STK40 PDGFC ZNF385A CCDC50 ACSL4 GFPT1 CHORDC1 COPZ1 SPOPL EFL1
RND3 SLK CDK15 RNF169 ZFAND5 CLTA YTHDF3 GJC2 NAA50 EXOC2 BLOC1S6 ADSS2 BCAR1 SP100 YWHAZ BCL11B GABPB1 GRIK4 GNG5 TRIM8 LRRD1 AVL9 PPP3CB NLRP10 PTP4A2
KLF3 USP25 TXNL1 PRDM10 TAB2 ARID5A ZDHHC2 ZFP91 PWWP2A GLRX5 RAP2B IER5L MYO10 LSM14B NACC2 DHX57 PER2 CREBRF TAS1R3 EHD1 YWHAQ VGLL4 GGA2 DOP1B RASGRF2
ZBTB18 FOXD1 MFHAS1 SRXN1 ENTPD7 PCDHGC3 TCEA1 TRHDE PER3 ANKRD46 IFT88 GABPA BTBD19 PCMTD1 WDR31 SMAD7 GPAT3 DUOXA1 MIB1 PPP6R3 ZNF697 CIART MRPS6 ADCY1 RIN1
PRPS1L1 FRMD5 ZNF706 OSBPL3 KAT6A DCAF16 VIM TP53INP1 ARHGAP12 PHIP FGF13 OSGIN2 ATP6V1B2 FAM91A1 ZBTB4 FBXO28 HKDC1 RAI14 PLAGL2 CDC23 PNMA1 VEGFC DICER1 CSRP2 FOCAD
CREG2 SANBR DDX52 PIP4P2 KIAA0232 TTC33 TMEM200A EEA1 DCP2 MKLN1 SRD5A1 KIF3B GDNF UBL3 HMGN1 PUM1 PCM1 WBP4 FHIP2A RHOA PPP1R27 MAP3K4 LFNG CTSE CCN3
SLC30A1 LCOR FAM204A MDFIC SZRD1 BAZ1B DYNC1I2 MEF2C SLC4A7 DET1 CLTC H1-2 MAP3K7 DYNC1LI2 EEIG1 ARHGEF2 ZFP36L1 RAB22A PDE5A SLCO2B1 B9D2 TRIM23 ZNF827 WDFY1 DYRK3
CDKN2B CDK4 KLC1 FCHO2 CFAP54 CYB5R4 UACA STMN2 C21orf91 CAVIN1 C11orf58 BLTP3B UHRF2 ZNF624 BCOR TSLIG3A IER3IP1 RAB14 ARRDC3 FAM217B CORO1C IPMK E2F7 UBA6 MARK3
NT5E CCDC91 CCDC71L DYRK1B UBQLN4 KLF11 MAP3K7CL EIF3A DUSP3 PHAX ARFIP1 TSLP VPS35 LY96 SLF2 MED21 RAB36 NR1D2 TENT5A STAM2 TAF4 KAT7 C4orf46 DYNLT3 MAPK1
CFL2 NECTIN3 SLC6A6 RPS27L MREG MEF2A RAPGEF1 JARID2 ZCCHC14 PPP2R3C COQ5 DNMT3B SIGLEC15 HDAC4 WDR26 RASAL2 TMEM71 YRDC WNT2 AHRR KLF2 ANKRD52 PIGU OTUD4 SAMD4A
GARRE1 PRRX1 AGO4 UBE2K HMGA1 FSD1L ANKMY2 HIPK3 ATXN1 ITGA2 IRF2BP1 TNPO1 TEF STRN

Down-regulated or lower (530):
CCNB1IP1, SCGB1D1, STAT5A, PICK1, NDST1, PEX11B, SLC9B2, ITGA1, IP6K3, TMEM248, CYP2C18, UQCC1, ITPKC, DLST, POFUT1, NME4, OXCT1, TTBK1, ASB9, STK4, PLCL1, ATP1A4, PMS2, MRPL16, WIZ,
RPS6KA2, CIDEC, AOX1, SRPRB, CLEC1A, CSRP1, TBC1D16, ALDH6A1, ALDH9A1, RPL37, SAMHD1, ATXN7L3B, BCKDHB, ST6GALNAC4, RGMA, C1orf21, PRDM11, HS6ST1, CNTNAP3C, C1orf115, ABL1, EVL, KLF15, KCNJ8, ADGRL1,
BET1L, PKDCC, MPZL1, FOXO1, MCCC1, PLD2, SWI5, NPR1, MANBAL, NID1, PDZRN3, ABCC5, MEN1, WBP1L, DNAJC18, SLC71A2, TMEM143, MSI2, SLC19A2, TMEM253, SETMAR, TKFC, METAP2, TIMM8B, SH3PXD2B,
PDZRN4, BMAL1, SELENOW, DCAF12, AP1G2, BTG1, SMIM3, PRODH, ERG28, IFI44L, MOGS, KCNB1, SAP30, RTL10, DDB1, TMEM25, STOM, EFNA3, ANKRD13B, ZNF532, SERPINA3, SLC39A11, GOSR2, NUDT16, HPR,
TPRA1, POGLUT2, MMP19, FKBP14, DCAF7, HSD11B1, IFNGR1, MINDY1, SIMC1, ELOVL3, SHC1, NFS1, SCN7A, SLC6A8, DCXR, PDE7B, KLHL26, SLC39A1, LSMEM2, FAM168A, EVA1C, TRIM38, GASK1B, DESI2, FKBP1A,
PSD4, TMEM175, SYT7, PTK2, PAPPA, KLF9, YIPF2, PTPRG, VAMP2, GDF5, GAMT, PGM1, HSPB1, ITGA5, NDUFS5, CORIN, SCAP, ABHD16A, MIURF, SLC1A3, ECHS1, MPP2, C1orf122, WDFY4, BDH2,
TM2D2, ZDHHC3, SLC7A6, MTERF2, CHGB, PIK3R1, KIAA1191, OXLD1, KIF5C, CARNS1, TCEAL4, PIANP, SEC14L2, CHRNB1, LDLRAD3, MAP3K12, TRIM46, SPRY3, SLC26A6, GPM6B, RECQL5, SLC45A1, APOD, RPS18, NDUFA1,
STARD5, TRAF3IP2, ZNF747, EFNB3, BABAM1, DPYD, IL11RA, C11orf71, LTBP1, RFXANK, ADAMTS1, ALOX15B, MAP1LC3B, PHKA2, VCL, NSUN7, FBLN1, GCAT, PSMA7, SYP, FSCN3, CELF2, SRSF12, TMEM9, TMEM39A,
ARF5, TEX2, GLRX, TRIM62, PIAS3, ZFP3, SLC39A7, TMEM154, SLC44A3, TMEM150A, ZBTB16, ABCA8, HPSE, ALKBH2, FLOT2, COA5, SLC25A12, NDST2, PLPPR2, CASTOR1, ZDHHC8, NPLOC4, GAS1, ANG, RASL10B,
PAQR7, MMD, MYADM, C1QTNF1, SH3RF3, ZFP36, TIMP4, RAB13, MTOR, ZNF32, ABHD14B, PITRM1, SERPINE1, B3GALT6, ENTREP3, SSH2, H6PD, ZNF287, SELENBP1, CDH4, TMEM120B, MPPE1, RNF167, ARHGEF9, MAPKAPK2,
ADAMTS15, ULK3, GPR173, ALDH1L1, TRO, ZDHHC13, CX3CL1, RNF149, CD82, HPD, PHYHD1, NDRG4, MAPK7, LZTR1, PRAF2, ARL2BP, USP39, CMAS, DECR1, REV3L, MYORG, COQ6, ZNF37A, KRABD4, KDELR3,
SMARCD2, PHKA1, HSD17B4, SLC38A11, LDOC1, MT1M, NDUFV1, LGI3, MT1X, PACSIN2, ALDH18A1, UBE2V1, RAB39B, LMBR1L, MANEAL, GSTK1, RRAGB, CCND3, ABITRAM, HIP1, CHMP1B, ADRA1B, TJP2, DGKA, SYT12,
TEP1, AGL, ZHX3, TMUB2, NF2, CERS6, ZDHHC9, ARMCX2, S1PR2, MARCHF10, NFKBIA, PAPLN, L3MBTL1, HIP1R, USP53, TMEM181, GLI4, SPARCL1, SMIM11, SLC2A9, MYPOP, FOXC2, BLMH, FNDC10, PDXK,
CFH, HDAC8, SLC35A2, CHST14, DNAJC12, SCN3B, IL7R, CA4, SRPX, TGM4, DDC, SORT1, MTTP, MARVELD1, FKBP5, ARPC3, SLC24A1, SUGCT, CEP70, BCL6, EEF2K, NRSN2, CDC42SE2, GNAS, PORCN,
PLA2G6, USB1, TMEM45A, QRFP, PLB1, CACNB2, METTL25B, PIGH, GFOD1, ALPK3, SLC25A38, GALNT2, DUSP5, SLC35B1, HAPLN3, C1RL, EEF1B2, JOSD2, ZBED3, GGT7, MCEE, GADD45B, TRNP1, CHCHD7, ACAA1,
NNMT, TMEM204, HIF3A, LRMDA, SMARCD3, NME2, GRB14, A4GALT, SLC46A1, KCND1, MT1F, HIF1AN, LPCAT3, ZNF512B, SLC27A4, NIPSNAP1, APOB, TSPYL2, FCSK, MT1G, TCEAL6, SLC4A11, USP33, MAGED1, PLEKHO2,
RNASE3, NPRL3, TOR1A, WIPI1, ERRFI1, GPC4, IGF1R, SNRPD3, CD302, GLIS1, STRADB, ASCC1, EXOSC7, PEX16, GNAI2, RAB20, IZUMO4, MCCC2, ABAT, GLUL, NGRN, HOGA1, TCTA, FOXN3, SLC25A18,
ZNHIT2, ADPGK, UGP2, FAM222B, SPTLC1, NISCH, RETREG3, NHLRC3, TNRC6A, HEXIM1, SLC25A6, SLC35D2, KLHL29, XPNPEP1, ETNK2, MAOA, PDE4D, ITGA10, MAP2K4, SLC35D1, ITIH3, FAM107A, CRISPLD2, TMEM214, RMDN2,
CEND1, RASL11A, GYS1, EBF1, JADE1, KIF5A, TMCO1, STEAP1, ALCAM, CCDC24, ING3, MAGED4, SLC25A42, MANSC1, FBXO21, EPHB6, CCNY, EXTL2, TNFAIP8L2-SCNM1, TSC22D3, YKT6, PIGO, FAM149B1, NFIL3, PROC,
PKP2, NDUFS2, FAHD2B, GNPTAB, ANTXR1, DUSP12, CARMIL1, GSTP1, F3, TMEM42, AGPAT1, PRKCE, TCAF2, TMEM183A, FGFR1, PLXNA2, POMT1, BDH1, ANKRD35, CLEC3B, ROM1, CHST7, OSBP, GCNT1, RILPL2,
MAP2K5, FBLN5, COL7A1, BCAT2, EIF2AK1, TXNDC5, SIDT2, GMPR2, IRAK3, SH3GLB1, TMT1A, PNPLA2, CHST10, CEBPD, ADAMTS2, DCAKD, CLASP1, REPS2, ZDHHC5, PRDX5, TNFAIP3, MAGEH1, PFKFB4, TP53I3, ZNF362,
MRO, MYO1D, PPM1M, ALOX5AP, KRT7
